Set: CPC004 HEPG2 6H-rhamnetin-10.0
Species: Homo sapiens
Database: Enrichr library LINCS L1000 Chem Pert
Set type: genes differentially expressed after treatment with a drug or compound
Resource: https://clue.io/

Up-regulated or higher (43):
- CTRB2 (chymotrypsinogen B2)
- LRPAP1 (LDL receptor related protein associated protein 1)
- USP7 (ubiquitin specific peptidase 7)
- DECR2 (2,4-dienoyl-CoA reductase 2)
- CREB1 (cAMP responsive element binding protein 1)
- PVR (PVR cell adhesion molecule)
- DLEC1 (DLEC1 cilia and flagella associated protein)
- DTX2 (deltex E3 ubiquitin ligase 2)
- HSPA1L (heat shock protein family A (Hsp70) member 1 like)
- KIF22 (kinesin family member 22)
- IQCH (IQ motif containing H)
- NRIP3 (nuclear receptor interacting protein 3)
- IFNW1 (interferon omega 1)
- CNMD (chondromodulin)
- AKAP13 (A-kinase anchoring protein 13)
- CNOT7 (CCR4-NOT transcription complex subunit 7)
- NR2E3 (nuclear receptor subfamily 2 group E member 3)
- RELB (RELB proto-oncogene, NF-kB subunit)
- HTR5A (5-hydroxytryptamine receptor 5A)
- IFT122 (intraflagellar transport 122)
- ALOX5AP (arachidonate 5-lipoxygenase activating protein)
- EP300 (EP300 lysine acetyltransferase)
- CASKIN2 (CASK interacting protein 2)
- SEC63 (SEC63 protein translocation regulator)
- ANKRD12 (ankyrin repeat domain 12)
- CLN3 (CLN3 lysosomal/endosomal transmembrane protein, battenin)
- NRXN2 (neurexin 2)
- INHBE (inhibin subunit beta E)
- TANC2 (tetratricopeptide repeat, ankyrin repeat and coiled-coil containing 2)
- CD81 (CD81 molecule)
- CRBN (cereblon)
- CCKAR (cholecystokinin A receptor)
- HSPG2 (heparan sulfate proteoglycan 2)
- ZFAND5 (zinc finger AN1-type containing 5)
- INF2 (inverted formin 2)
- BEX4 (brain expressed X-linked 4)
- TALDO1 (transaldolase 1)
- COX5A (cytochrome c oxidase subunit 5A)
- SYTL2 (synaptotagmin like 2)
- PVALB (parvalbumin)
- IGHM (immunoglobulin heavy constant mu)
- CHN2 (chimerin 2)
- PRMT2IP (PRMT2 interacting protein)

Down-regulated or lower (34):
DDR2 ARID1A GATA3 DNAH3 C6orf62 CEP135 FGA PGGHG FBXL6 AKTIP CRB1 DAXX DYNC1LI2 CSGALNACT2 ASH1L ALDH6A1 BLK ARPP19 COG7 CRYZ GMIP CCR1 ASIC2 FYN ABHD2
DR1 IL1R1 ERG GINS2 ANXA11 CDC14B ADD3 ARTN ATP9A
